Organism: Homo sapiens
Source: Enrichr library L1000 Kinase and GPCR Perturbations
Set type: genes differentially expressed after knockdown, knockout, mutation or overexpression of the named gene
Resource: https://clue.io/

Up-regulated or higher (300):
NEU2 LGALS4 CDC14A EPS8L3 ZSWIM1 B3GALT5 NDUFS3 RAB2A FGF23 NPY2R SYCP1 ADCK2 MOK JPH2 GDF2 PSG1 MUSK GUCY2F LIMK2 SIGLEC8 PCDH11X CREBZF NPHP1 LRAT NKX3-2
UMPS ARHGEF15 GAS2L1 DGKE AMELX FOXL1 PLA2G3 KIAA1549L IFT52 IFNA10 KIAA1654 TRMT9B CNGB3 MYF6 GPR135 ZCCHC14 F2RL3 PLCG1 IGLV6-57 RFXAP USP49 SLC38A12 SLC25A30 TBX10 POU6F1
WDFY3 H4C13 LBX1 HCRT FAM66D RARS2 ANO10 MILR1 RAVER2 ZMYND8 DHX35 RPL10 RRM2 CNTNAP3B TP53I11 PDPR LHX5 HEXA-AS1 TRDN SLIT3 TSHB PTPN12 NR1I2 ST8SIA2 GOLGA8G
PYGO1 KPNA5 AKAP5 BMP8B RAB40AL PRKN IL22RA1 RANBP1 RHEB MAP1LC3B SLC19A4P BLTP1 DHRS1 EXOG CUL4B KCNC2 TPP2 MAPRE1 PPEF2 CCDC144A KNL1 LRRC37BP1 TTLL3 ADCY6 RRN3P1
MEF2A GALR1 PARP3 MSR1 GP5 LOC647070 OR2W1 IL17A MEAK7 TEX12 C3orf36 ERGIC3 PSG4 ADAMTS20 PCDHGB6 NDST1 SQSTM1 BMP8A FSCN2 SLC4A10 VENTXP1 GSC2 FLJ11292 PCDHGA3 CDY1
MAGEB4 IGHG1 SLC6A11 HCRTR1 RBM5 POU6F2 ADCY1 HTR7P1 SPDEF ANKRD2 TNKS NOL10 RAB3GAP2 HS3ST3B1 PLA2R1 ZNF460 GABRG3 CRACDL MRPS18C CKAP2 CACNA1B BUB1B RERE KCNQ4 AP3B2
XYLB GPR85 OR2J2 TNP2 TREX2 SDC1 TP53AIP1 ZBTB33 ERC2-IT1 LATS1 SIX5 MTNR1A ZNF174 CT62 CD63 RAD21L1 HDAC6 MYEF2 GDNF TSSK1B KIAA0087 SDK2 PRDM9 MYL6 ESS2
ZNF493 DMAC2L MRGBP FBXO40 CFAP70 AP4E1 CACNA1C CARD14 TRPC5 PPP1R3A OCLM MAPK4 PKD2L2 LAMB4 ALPI SP2 FZD7 BCAP29 LOC100130741 FLJ13224 TTLL5 GOLGA6A COL8A1 NRAP PLEKHM1
DDR1-DT TM9SF4 MTMR7 CDK5RAP1 CRIP1 FAM186A ZNF292 RPS6KA6 GPR4 CRYBG2 PIWIL1 SENP7 CSPG4 VPS13D ARHGAP22 CARF KIAA1661 ARFGEF2 SSUH2 DUOX1 SARS1 OR7C1 PDE12 GRM7 SCAND2P
DOCK9 FAM20B PSG7 ATP10B MYH6 PAPOLG LINC00474 RIPPLY3 MMP24 ACOT11 MBTD1 SPATA6L SCN4A WDR25 FAM135A SMG6 AFDN TMEM43 ATP5PO INVS NECTIN1 MLLT10 CAPN11 GP6 GNS
MYO7B SYT5 GRIP1 H4C6 DKFZP434C153 ATP2C2 NPAS1 GOLGB1 ADCY8 FGF6 MMP20 SNAPC3 TMOD2 COX6A2 ATP1B4 LOC100131298 ITGB1 SLC24A1 KRTAP5-9 CDX4 PDX1 PMCHL1 LPAL2 PSORS1C1 PHF20
MAP4K2 CROCC EXT1 GTPBP10 KRTAP4-7 DHX29 KLRA1P CSTA KRT84 SLC4A5 HES2 SEMA3F NAG18 HERC2 GPR3 IKBKG ZNF440 IFNA6 KRT9 TRIM31 FCN2 KRT36 PIP4K2B DLGAP4 MYCNOS

Down-regulated or lower (300):
PLSCR1, RANBP10, ARSB, COX10, NUP88, SOCS3, TFAP4, HSPA4, PUF60, NT5M, DHX58, BOK, HLA-DRB6, SPG21, CAMKK2, SHCBP1L, GUCY1B2, MVB12B, C1orf50, PELP1, CMKLR1, PBX2, KLHL35, CXXC1, RPL17,
BIRC5, RAC3, ART1, FAM120A, ATAT1, ATF7IP, KDM6B, ZNF76, SRRM2, MIS12, AOC4P, HSPA12A, VIPR2, GLUD2, TPT1P8, KSR1, BTN2A1, TMCO6, CRY2, CD300C, GABRB2, OR12D3, NSUN7, CYP19A1, OR6A2,
H4C4, SMAD6, CDYL, WWP2, OR1F1, CNNM2, HNRNPC, SMYD5, SLC2A8, C2orf72, STK38, CABP2, INPP5K, NPFFR1, PACC1, BRD7P3, SMC5, QTMAN, TAP2, EHHADH, ANK2, CCHCR1, CSTF2T, SLC2A4, PTPRS,
PRKAA2, MGC2889, BTK, RAX, NCAPH2, C22orf46P, GPR50, TTI2, ICAM1, HOXD9, MYOD1, ZNF142, GJC2, IL12B, MEPE, ZBTB7A, MKNK1, RPL7, MRPL13, TRPV1, FGF18, FLOT1, LDHC, POTEKP, FBXL18,
TLE6, TAPBP, LRIT1, ZSCAN12, SELL, ZCCHC4, HCFC1, BCAN, ISG20L2, CC2D2B, OTUD4, GJA9, UBA2, HAUS5, PLEKHG3, DYRK1B, FRS3, TMEM120B, PPP2R5A, SENP5, ESRRB, SAFB2, ARNT, BCORL1, RNF5,
FANCC, COL4A1, IL1RAPL2, SARDH, MINK1, GFM1, CNTLN, ZFTRAF1, ATP4B, P2RY4, CHRNA10, OR7A17, SGMS1, RPL9, GEMIN4, SLC17A4, NOL7, AP2A2, PPP1R11, SCNN1D, TMPRSS5, FOXD2, COA7, NUP155, HUNK,
METTL25B, DERL2, RPL5, NPHP4, OAZ3, EIF4EBP2, ZNF408, RABIF, PPY2P, RBFA, SRPK1, RAPSN, IL23A, MYBBP1A, GABRR1, CEACAM21, RPAIN, ONECUT2, PPP2R5D, NOS1, RHPN1-AS1, DLX4, SSTR1, MRM1, TRBV10-2,
NRF1, SLCO1A2, NUP160, TAAR2, NCBP1, TOP3A, ADM2, TSKS, PDZD7, PRX, RING1, GON4L, ACKR2, FARS2, WDR62, EGOT, GPATCH4, CCDC106, SERPINB10, YY1, LYZL6, RPS3A, RPS10, ACRV1, VWA7,
NKX3-1, ACKR5, MOGS, COG2, GPR107, PDS5A, FKBPL, PROZ, RNF17, BRD8, NDST4, HGH1, SLC9A5, ZBTB32, DTNB, SENP3, REST, DBT, DIAPH3, NDOR1, GDF15, DRD5, MTMR10, GABARAPL3, ZBTB22,
BMP10, FAM149B1, OR11A1, FBXO9, TRIM27, C1orf105, HOXD13, PANK4, ABCC6, VPS53, STRN, PLA2G6, AGPAT1, KIFC1, TP53TG5, FAM106A, UBE2G1, SPTLC2, TNFRSF9, PRKACG, TCOF1, VENTX, KRT38, FBXO46, MAN2A2,
LHPP, ENTPD7, ZKSCAN3, C5AR2, P2RX7, CCKAR, CNNM1, ARHGAP28, TES, PAX9, SZT2, OPA3, PAPPA2, ARR3, DKFZP434A062, CHRNA6, REM1, GNRH2, URB2, NUP188, DMWD, HUWE1, LAMA1, ZC3H3, DLGAP1,
ANGEL1, KLKB1, HSD17B1, RECQL4, TOP2A, DRD4, KRT37, AMACR, KHDC4, OSBPL10, RAB4B, RPL13P5, IFNAR2, KDM4A, CELF1, BLTP3B, SLC16A8, KIR2DL1, NOCT, LY6G5C, LOC100131532, FGF22, H1-6, CNNM3, NUDT7

Gene list: PIM1 knockdown 96h HCC515
